CPC006 CL34 6H-pf 750-80.0
Homo sapiens, Enrichr library LINCS L1000 Chem Pert

Set type: genes differentially expressed after treatment with a drug or compound
Resource: https://clue.io/

Up-regulated or higher (95):
ABCB9, ADH5, ALDH3B1, ALDOC, ALOX5AP, ALPG, AP2S1, APOC4, APOD, ARG2, ARHGEF6, ARID4B, ARL6IP4, ASGR2, ATF7IP, ATP2B3, ATP9A, BAHD1, BNC1, BNIP3L, BRCA2, CAND1, CAPN10, CBFA2T2, CCR1,
CD3G, CD4, CD40, CDK10, CRB1, CST8, CYB561, CYP2D6, DDX19A, DGCR6L, DLG4, DMP1, DUSP7, DYRK1B, ECEL1, ERBB3, ERGIC3, FAH, FPR3, G6PC2, GNAT1, GNG5, GPRASP3, GPX3, GTF3A,
HEMK1, HESX1, HNRNPF, IGHA1, INHBE, ITGAM, KRT10, KRT5, LARP1, LINC00115, MAP4K5, MAPKBP1, MAVS, MOG, MVB12B, NR3C1, NRG1, P2RY13, PDE4DIP, PLCB3, PMS2P3, PMVK, PODNL1, POLR1HASP, PPP1R9A,
PPP2R5A, RAB11FIP2, RAB5A, RAP2A, SLC37A4, ST3GAL5, TMEM258, UTP25, ZNF148, ZNF33B, ZNF839, ZNF84, ZNF93, ZNHIT1, ZNRF4, ZP2, ZPBP, ZRSR2, ZSCAN12, ZYX

Down-regulated or lower (91):
ABCA6, ACTL7A, ADGRE5, ADRA1A, AGL, AHNAK, ALX3, AOX1, APMAP, ARMH3, ARPC5, ASIC3, ATP5PO, BAD, BBS4, BCAR3, BDH2, BECN1, BTD, CAPN1, CBX8, CCND2, CD3E, CD47, CDC14B,
CDX4, CEP290, CNIH1, CNOT6, COPS8, CRIPT, CTNND1, CTRB2, CYP2A6, CYP2E1, DDO, DFFB, DNAJC16, DTNA, DTWD1, EAF2, EIF4EBP1, ELAVL1, ENPP1, ESRRA, EXTL1, FCER1G, FCMR, FKBP14, GABRR2,
GFPT1, GNL3L, GPR65, GRK3, HAVCR1, IARS2, IGHM, IL16, KLHL21, KRT31, LOX, MAMLD1, MAPK13, MARS1, MICALL1, MRPS2, MYCBP2, NRG1, NRIP1, NRXN2, NUDT21, P2RY2, PIK3C2B, PTPRC, PYCR3,
RB1, RFX5, SLC25A13, SMAD3, SPDL1, STMN1, TES, UBE3C, WASF3, ZKSCAN5, ZNF821, ZNF83, ZSCAN5A, ZSWIM1, ZWILCH, ZWINT
